# MGS892 Murine age4wk soleus hex 6 phosph dehydrogenase KO v WT GSE10347

Organism: Mus musculus
Source: Enrichr library SysMyo Muscle Gene Sets
Set type: genes differentially expressed in disease samples or models against controls
Resource: http://sys-myo.rhcloud.com/

Down-regulated or lower (41):
- Atcayos (ataxia, cerebellar, Cayman type, opposite strand)
- Alas1 (aminolevulinic acid synthase 1)
- Lrg1 (leucine-rich alpha-2-glycoprotein 1)
- Ppp1r27 (protein phosphatase 1, regulatory subunit 27)
- Ccdc66 (coiled-coil domain containing 66)
- Gpx3 (glutathione peroxidase 3)
- Pgp (phosphoglycolate phosphatase)
- Actr3b (ARP3 actin-related protein 3B)
- Crybb1 (crystallin, beta B1)
- Phospho2 (phosphatase, orphan 2)
- Pttg1 (pituitary tumor-transforming gene 1)
- Smim8 (small integral membrane protein 8)
- Tecta (tectorin alpha)
- Tecr (trans-2,3-enoyl-CoA reductase)
- Ampd1 (adenosine monophosphate deaminase 1)
- Btg2 (BTG anti-proliferation factor 2)
- Adprhl1 (ADP-ribosylhydrolase like 1)
- Cox7a1 (cytochrome c oxidase subunit 7A1)
- Dnajc12 (DnaJ heat shock protein family (Hsp40) member C12)
- Ssx2ip (SSX family member 2 interacting protein)
- Rbfox1 (RNA binding protein, fox-1 homolog (C. elegans) 1)
- 2310043L19Rik (RIKEN cDNA 2310043L19 gene)
- Mettl21e (methyltransferase like 21E)
- Mpi (mannose phosphate isomerase)
- Lrtm1 (leucine-rich repeats and transmembrane domains 1)
- Park7 (Parkinson disease (autosomal recessive, early onset) 7)
- Hint2 (histidine triad nucleotide binding protein 2)
- Ccng1 (cyclin G1)
- Cacna2d1 (calcium channel, voltage-dependent, alpha2/delta subunit 1)
- Eepd1 (endonuclease/exonuclease/phosphatase family domain containing 1)
- 2310065F04Rik (RIKEN cDNA 2310065F04 gene)
- Ube2d1 (ubiquitin-conjugating enzyme E2D 1)
- Net1 (neuroepithelial cell transforming gene 1)
- Vwa8 (von Willebrand factor A domain containing 8)
- Tmem86a (transmembrane protein 86A)
- Sfi1 (Sfi1 homolog, spindle assembly associated (yeast))
- Pgam2 (phosphoglycerate mutase 2)
- Frzb (frizzled-related protein)
- Tmbim4 (transmembrane BAX inhibitor motif containing 4)
- S1pr1 (sphingosine-1-phosphate receptor 1)
- Mgst1 (microsomal glutathione S-transferase 1)

Study: GSE10347
